Organism: Homo sapiens
Source: Harmonizome dataset LINCS L1000 CMAP Signatures of Differentially Expressed Genes for Small Molecules
Set type: small molecule perturbation
Association: gene-small molecule associations by differential expression of gene following small molecule perturbation
Measurement: gene expression by L1000 assay

Increased expression (121):
- KCNK3 (potassium two pore domain channel subfamily K member 3)
- HSPA6 (heat shock protein family A (Hsp70) member 6)
- FXYD5 (FXYD domain containing ion transport regulator 5)
- ASNS (asparagine synthetase (glutamine-hydrolyzing))
- MLLT11 (MLLT11 transcription factor 7 cofactor)
- DCN (decorin)
- FILIP1L (filamin A interacting protein 1 like)
- PCP4 (Purkinje cell protein 4)
- MATN2 (matrilin 2)
- SCGB1D2 (secretoglobin family 1D member 2)
- ABCG2 (ATP binding cassette subfamily G member 2 (JR blood group))
- PCLO (piccolo presynaptic cytomatrix protein)
- CHRDL1 (chordin like 1)
- THBS2 (thrombospondin 2)
- CRABP2 (cellular retinoic acid binding protein 2)
- SCGB2A2 (secretoglobin family 2A member 2)
- NTS (neurotensin)
- CEP15 (centrosomal protein 15)
- TBX3 (T-box transcription factor 3)
- RFX5 (regulatory factor X5)
- MMD (monocyte to macrophage differentiation associated)
- HMOX1 (heme oxygenase 1)
- FOXO4 (forkhead box O4)
- CD40 (CD40 molecule)
- HERPUD1 (homocysteine inducible ER protein with ubiquitin like domain 1)
- CRABP1 (cellular retinoic acid binding protein 1)
- FAM13A (family with sequence similarity 13 member A)
- ROBO1 (roundabout guidance receptor 1)
- TMSB15A (thymosin beta 15A)
- NEBL (nebulette)
- EIF1AY (eukaryotic translation initiation factor 1A Y-linked)
- DYRK3 (dual specificity tyrosine phosphorylation regulated kinase 3)
- CD24 (CD24 molecule)
- ISG15 (ISG15 ubiquitin like modifier)
- TMEM204 (transmembrane protein 204)
- GFPT1 (glutamine--fructose-6-phosphate transaminase 1)
- CBR3 (carbonyl reductase 3)
- IFI6 (interferon alpha inducible protein 6)
- ARNT2 (aryl hydrocarbon receptor nuclear translocator 2)
- GYPC (glycophorin C (Gerbich blood group))
- ISG20 (interferon stimulated exonuclease gene 20)
- STN1 (STN1 subunit of CST complex)
- CSGALNACT1 (chondroitin sulfate N-acetylgalactosaminyltransferase 1)
- NTRK2 (neurotrophic receptor tyrosine kinase 2)
- PRAME (PRAME nuclear receptor transcriptional regulator)
- IFIT1 (interferon induced protein with tetratricopeptide repeats 1)
- TMEM100 (transmembrane protein 100)
- MANF (mesencephalic astrocyte derived neurotrophic factor)
- NUCB2 (nucleobindin 2)
- TAC1 (tachykinin precursor 1)
- ITM2C (integral membrane protein 2C)
- LPAR6 (lysophosphatidic acid receptor 6)
- RBP4 (retinol binding protein 4)
- CYP1B1 (cytochrome P450 family 1 subfamily B member 1)
- SYT1 (synaptotagmin 1)
- LXN (latexin)
- FHL1 (four and a half LIM domains 1)
- FADS1 (fatty acid desaturase 1)
- RNF128 (ring finger protein 128)
- MOXD1 (monooxygenase DBH like 1)
- LAPTM5 (lysosomal protein transmembrane 5)
- NME7 (NME/NM23 family member 7)
- TFPI2 (tissue factor pathway inhibitor 2)
- SERPINE2 (serpin family E member 2)
- GDF15 (growth differentiation factor 15)
- PTGIS (prostaglandin I2 synthase)
- GLRX (glutaredoxin)
- LEF1 (lymphoid enhancer binding factor 1)
- ELOVL6 (ELOVL fatty acid elongase 6)
- SFRP4 (secreted frizzled related protein 4)
- CD55 (CD55 molecule (Cromer blood group))
- DDIT4 (DNA damage inducible transcript 4)
- CCND2 (cyclin D2)
- EDNRA (endothelin receptor type A)
- IFI44 (interferon induced protein 44)
- TXNDC9 (thioredoxin domain containing 9)
- NEFH (neurofilament heavy chain)
- UBE2L6 (ubiquitin conjugating enzyme E2 L6)
- MCAM (melanoma cell adhesion molecule)
- BLNK (B cell linker)
- NPTX2 (neuronal pentraxin 2)
- LRRN3 (leucine rich repeat neuronal 3)
- FN1 (fibronectin 1)
- LMO3 (LIM domain only 3)
- KRT81 (keratin 81)
- 1060P11.3
- MX1 (MX dynamin like GTPase 1)
- DNAJB9 (DnaJ heat shock protein family (Hsp40) member B9)
- PLIN2 (perilipin 2)
- SERPINA3 (serpin family A member 3)
- MSN (moesin)
- SHC1 (SHC adaptor protein 1)
- IGF1 (insulin like growth factor 1)
- ANXA6 (annexin A6)
- NELL2 (neural EGFL like 2)
- SAT1 (spermidine/spermine N1-acetyltransferase 1)
- INSIG1 (insulin induced gene 1)
- HSPA13 (heat shock protein family A (Hsp70) member 13)
- TRIM2 (tripartite motif containing 2)
- CHAC1 (ChaC glutathione specific gamma-glutamylcyclotransferase 1)
- PLA2G2A (phospholipase A2 group IIA)
- SYNM (synemin)
- EDNRB (endothelin receptor type B)
- SNAI2 (snail family transcriptional repressor 2)
- MSMO1 (methylsterol monooxygenase 1)
- ID3 (inhibitor of DNA binding 3)
- DDIT3 (DNA damage inducible transcript 3)
- ARG2 (arginase 2)
- TGFBI (transforming growth factor beta induced)
- VAMP1 (vesicle associated membrane protein 1)
- CCN2 (cellular communication network factor 2)
- GULP1 (GULP PTB domain containing engulfment adaptor 1)
- SORBS1 (sorbin and SH3 domain containing 1)
- STMN2 (stathmin 2)
- WIPI1 (WD repeat domain, phosphoinositide interacting 1)
- RGS10 (regulator of G protein signaling 10)
- VIM (vimentin)
- CD200 (CD200 molecule)
- MAN1A1 (mannosidase alpha class 1A member 1)
- PAPSS2 (3'-phosphoadenosine 5'-phosphosulfate synthase 2)
- IER3 (immediate early response 3)

Decreased expression (52):
AFG3L2 AK4 CCND1 COL18A1 COL6A1 CXCL13 EHD1 EIF4G1 FGFR3 FOSL1 GALNT1 GLUL JADE2 KCTD12 KLK11 KRT14 KRT16 KRT17 KRT6A MAFB MAGEA3 MAGEA6 MAP2K3 MBP MCL1
NAB1 NOP56 OXSR1 PI3 PLA2G15 PPFIA1 PPIF PRKCD RRP12 RRS1 S100A2 S100A7 S100A9 SATB1 SERPINB2 SLC22A5 SPINK2 SRC TACSTD2 TATDN2 TBX2 THAP11 TKTL1 TPM4 WDR1
WT1 ZCCHC2

Set: BRD-K89451433_-666_MCF7_6.0_h_10.0_um
